Organism: Homo sapiens
Source: Enrichr library LINCS L1000 Chem Pert
Set type: genes differentially expressed after treatment with a drug or compound
Resource: https://clue.io/

Up-regulated or higher (11):
- CASKIN2 (CASK interacting protein 2)
- CCNC (cyclin C)
- CLN3 (CLN3 lysosomal/endosomal transmembrane protein, battenin)
- NR2E3 (nuclear receptor subfamily 2 group E member 3)
- NRG1 (neuregulin 1)
- PCLAF (PCNA clamp associated factor)
- PRPF4 (pre-mRNA splicing tri-snRNP complex factor PRPF4)
- PVALB (parvalbumin)
- PVR (PVR cell adhesion molecule)
- SPATA6 (spermatogenesis associated 6)
- STX4 (syntaxin 4)

Down-regulated or lower (3):
- FAM149B1 (family with sequence similarity 149 member B1)
- KRT10 (keratin 10)
- VIPAS39 (VPS33B interacting protein, apical-basolateral polarity regulator, spe-39 homolog)

Set: CPC015 MCF7 6H-hydroquinidine-10.0
